Silenced gene: TAF1D
Species: Homo sapiens
Database: CM4AI KOLF21J CRISPRi Gene Perturbation Atlas, Harmonizome

Up-regulated genes (386):
A2M, ABCB4, ABCG2, ACOT2, ACOX1, ADAM28, ADORA2B, AJAP1, AKAP5, ANKS4B, APCDD1, APEX2, APOM, ARAP2, ARHGAP20, ARHGEF28, ARPC1B, ATG9A, ATP13A1, ATP8B4, ATXN7L1, AVPI1, AZIN2, BBS2, BCL6,
BCS1L, BIVM, BMI1, BOC, BTBD16, BTNL9, C12orf60, C1orf167, C1QTNF1, C22orf31, C2orf92, C4orf33, C6, C8orf82, CABLES2, CACTIN, CAMK2N1, CAMKK1, CARD10, CARD14, CBR3, CCDC120, CCDC152, CCDC159, CCDC169,
CCN2, CD164L2, CD44, CD48, CDC42EP5, CDYL2, CEL, CEP19, CERS1, CFAP221, CFAP46, CFAP90, CHP2, CHRM5, CHRNA3, CHST13, CHST4, CHST5, CIDEB, CLDN15, CLTA, CMSS1, COLEC11, COPS3, CPA2,
CPTP, CRHR1, CRYAB, CXCL14, CYP1B1, DAND5, DDIT4L, DDR2, DDTL, DDX25, DLGAP3, DLL1, DNAH12, DNAH17, DORIP1, DPH7, DPP4, DPY19L2, DPYSL5, DRAM1, DRC5, DUSP13B, EBI3, EDDM13, EHBP1L1,
ELMOD1, ELN, EML5, EML6, ENKUR, ENO3, EPHX4, ESD, F11, FA2H, FAIM, FAM86B2, FANCD2OS, FASTKD2, FBXO8, FCGR2B, FCHO2, FCRL5, FGF23, FHIT, FKBP5, FKBP7, FLT1, FOXN3, FRZB,
FUT6, FUZ, GAS2L1, GFRA3, GLA, GLYCTK, GORASP1, GPAT3, GPER1, GPR108, GPR35, GPRIN1, GPRIN3, GRIN1, GRPR, GSDMD, GSG1L, GSTM2, GTF2IRD2B, GUCY2C, GUCY2F, H2BC10, HECA, HEXD, HEY1,
HEYL, HHLA1, HMSD, HS3ST4, HSD17B1, HTR2B, HYAL1, HYAL3, IAPP, IFT70B, IL17RE, INPP5D, IQCM, IRAG2, IRF8, ISM1, JAK3, JAKMIP3, JHY, KANTR, KAT2B, KATNBL1, KCNC1, KCNH6, KCNK13,
KHNYN, KIFAP3, KLHL34, KLK6, KRT80, LAT, LCAT, LGR6, LHCGR, LIF, LOC124902694, LOC124904542, LOC124909439, LOXL4, LRP2, LRRC37A, LRRC9, LSM11, LSM7, LYPD3, MAMDC4, MAMSTR, MBD6, MEIOB, METTL15,
METTL18, MINDY1, MISP3, MLXIPL, MMP9, MOS, MOSPD3, MRAP2, MTHFSD, MTTP, MYORG, NANOGP8, NATD1, NBPF3, NCDN, NCF2, NCR3LG1, NDE1, NDUFA12, NEK6, NEMP2, NGB, NGF, NIPAL2, NIPAL3,
NOXRED1, NPIPA1, NPIPB12, NPIPB15, NPIPB7, NPLOC4, NPSR1, NUDT13, NUDT17, OAZ3, OPHN1, OR3A1, OSGIN1, OVCH2, OXSM, OXTR, P2RX3, P2RX7, PCDHA4, PECR, PEX5, PFKFB1, PHETA1, PLA2G10, PLA2G15,
PLCXD3, PLEKHG7, PLPPR2, PM20D1, PMP22, PNLIP, PNMA8C, POLR3G, PON1, PPARGC1B, PPIL6, PPP1R1B, PPP4R3A, PRAF2, PRKG2, PRODH, PROP1, PRRT1, PRSS27, PSEN2, PUDP, PZP, RAB33B, RANGRF, RBM45,
RBPJL, RBPMS, RDH10, RETREG1, RFC3, RIN1, RIPPLY3, RIT2, RNF32, RNF43, RSPH1, RTL6, SAMSN1, SCAND3, SCN3B, SDHAF1, SEPTIN4, SERPINC1, SGCD, SH3RF2, SHPRH, SIT1, SLC13A5, SLC19A3, SLC22A5,
SLC26A5, SLC27A2, SLC35F6, SLC5A10, SLC7A14, SLCO1A2, SMARCD3, SMG9, SMPDL3A, SMTNL1, SMYD3, SNTA1, SNX1, SNX31, SOX15, SPATA6, SPATS1, SRGAP2C, STAP1, STRA6, SYBU, SYNE1, SYNJ1, SYPL2, SYT7,
SYT9, TAS2R4, TBC1D24, TCFL5, TFEB, THUMPD1, TIGD1, TIMM17B, TLCD5, TLR1, TMC5, TMEM102, TMEM144, TMEM14A, TMEM150C, TMEM177, TMEM18, TMEM231, TMEM240, TMEM253, TMEM52, TMEM63B, TNFRSF10C, TNFSF9, TNS1,
TOM1, TOP1, TRAF3IP3, TRIM69, TRIM9, TRMT9B, TRPM7, TTC12, TTC23L, TXNDC16, UBALD1, UBC, UBE2L5, USF1, VMAC, WBP2NL, WDFY1, WDR81, XDH, XKR8, ZBTB41, ZC3H10, ZC3H12A, ZFHX4, ZIC1,
ZNF112, ZNF19, ZNF350, ZNF385C, ZNF415, ZNF431, ZNF461, ZNF570, ZNF680, ZNF747, ZNF816
